Organism: Homo sapiens
Source: Enrichr library LINCS L1000 Chem Pert
Set type: genes differentially expressed after treatment with a drug or compound
Resource: https://clue.io/

Up-regulated or higher (36):
- DHRS12 (dehydrogenase/reductase 12)
- CEACAM5 (CEA cell adhesion molecule 5)
- EDNRB (endothelin receptor type B)
- NHLRC2 (NHL repeat containing 2)
- DHRS2 (dehydrogenase/reductase 2)
- TRIM13 (tripartite motif containing 13)
- HRH3 (histamine receptor H3)
- ESRRA (estrogen related receptor alpha)
- MAP3K4 (mitogen-activated protein kinase kinase kinase 4)
- ARMCX6 (armadillo repeat containing X-linked 6)
- ZNF821 (zinc finger protein 821)
- DRD1 (dopamine receptor D1)
- PVRIG (PVR related immunoglobulin domain containing)
- DCPS (decapping enzyme, scavenger)
- ZNF862 (zinc finger protein 862)
- BRD4 (bromodomain containing 4)
- ADGRE5 (adhesion G protein-coupled receptor E5)
- DYNC2LI1 (dynein cytoplasmic 2 light intermediate chain 1)
- CREBBP (CREB binding lysine acetyltransferase)
- COL8A1 (collagen type VIII alpha 1 chain)
- CCDC33 (coiled-coil domain containing 33)
- C6orf62 (chromosome 6 open reading frame 62)
- HCG4B (HLA complex group 4B)
- CD24 (CD24 molecule)
- ZNF91 (zinc finger protein 91)
- RMC1 (regulator of MON1-CCZ1)
- RETREG2 (reticulophagy regulator family member 2)
- PPIG (peptidylprolyl isomerase G)
- ADCY2 (adenylate cyclase 2)
- ASAP3 (ArfGAP with SH3 domain, ankyrin repeat and PH domain 3)
- CHD7 (chromodomain helicase DNA binding protein 7)
- AP3S2 (adaptor related protein complex 3 subunit sigma 2)
- FMO2 (flavin containing dimethylaniline monoxygenase 2)
- ADRB3 (adrenoceptor beta 3)
- ATXN7L1 (ataxin 7 like 1)
- DCUN1D4 (defective in cullin neddylation 1 domain containing 4)

Down-regulated or lower (82):
- ATP2C1 (ATPase secretory pathway Ca2+ transporting 1)
- KNG1 (kininogen 1)
- EDA2R (ectodysplasin A2 receptor)
- MPZL1 (myelin protein zero like 1)
- RFX1 (regulatory factor X1)
- MOG (myelin oligodendrocyte glycoprotein)
- EFCAB11 (EF-hand calcium binding domain 11)
- IGFALS (insulin like growth factor binding protein acid labile subunit)
- CPD (carboxypeptidase D)
- SHTN1 (shootin 1)
- REEP4 (receptor accessory protein 4)
- MLEC (malectin)
- PLSCR2 (phospholipid scramblase 2)
- COPZ1 (coat protein complex I subunit zeta 1)
- LRP3 (LDL receptor related protein 3)
- IFT122 (intraflagellar transport 122)
- RREB1 (ras responsive element binding protein 1)
- ZNF493 (zinc finger protein 493)
- DUSP6 (dual specificity phosphatase 6)
- USP15 (ubiquitin specific peptidase 15)
- SLC29A1 (solute carrier family 29 member 1 (Augustine blood group))
- PSMB1 (proteasome 20S subunit beta 1)
- MYCBP2 (MYC binding protein 2)
- TBC1D1 (TBC1 domain family member 1)
- SYT11 (synaptotagmin 11)
- EPAS1 (endothelial PAS domain protein 1)
- NPEPL1 (aminopeptidase like 1)
- DNAJB4 (DnaJ heat shock protein family (Hsp40) member B4)
- IGHMBP2 (immunoglobulin mu DNA binding protein 2)
- PLCE1 (phospholipase C epsilon 1)
- PLXDC1 (plexin domain containing 1)
- AFF1 (ALF transcription elongation factor 1)
- PPP1R14B (protein phosphatase 1 regulatory inhibitor subunit 14B)
- KIAA0509
- DDX4 (DEAD-box helicase 4)
- CXCR4 (C-X-C motif chemokine receptor 4)
- PGAM1 (phosphoglycerate mutase 1)
- LGALS8 (galectin 8)
- SERPINB13 (serpin family B member 13)
- PKLR (pyruvate kinase L/R)
- TANK (TRAF family member associated NFKB activator)
- ITCH (itchy E3 ubiquitin protein ligase)
- DBI (diazepam binding inhibitor, acyl-CoA binding protein)
- PCBD1 (pterin-4 alpha-carbinolamine dehydratase 1)
- KATNA1 (katanin catalytic subunit A1)
- TCP11L1 (t-complex 11 like 1)
- PHKA1 (phosphorylase kinase regulatory subunit alpha 1)
- EIF1AX (eukaryotic translation initiation factor 1A X-linked)
- TAPBPL (TAP binding protein like)
- ATP6V0E1 (ATPase H+ transporting V0 subunit e1)
- RPS6KB1 (ribosomal protein S6 kinase B1)
- AASS (aminoadipate-semialdehyde synthase)
- PRX (periaxin)
- SPIDR (scaffold protein involved in DNA repair)
- CCKAR (cholecystokinin A receptor)
- RPA1 (replication protein A1)
- KDM4A (lysine demethylase 4A)
- RPL18 (ribosomal protein L18)
- ELK4 (ETS transcription factor ELK4)
- KCNMA1 (potassium calcium-activated channel subfamily M alpha 1)
- CREB1 (cAMP responsive element binding protein 1)
- CLEC16A (C-type lectin domain containing 16A)
- KCNJ12 (potassium inwardly rectifying channel subfamily J member 12)
- APEX1 (apurinic/apyrimidinic endodeoxyribonuclease 1)
- CHAC1 (ChaC glutathione specific gamma-glutamylcyclotransferase 1)
- ATXN2L (ataxin 2 like)
- TJAP1 (tight junction associated protein 1)
- RFPL2 (ret finger protein like 2)
- ANK1 (ankyrin 1)
- LSR (lipolysis stimulated lipoprotein receptor)
- CEP76 (centrosomal protein 76)
- PAX4 (paired box 4)
- SOX11 (SRY-box transcription factor 11)
- RIMS2 (regulating synaptic membrane exocytosis 2)
- DNM1L (dynamin 1L)
- BNIP3 (BCL2 interacting protein 3)
- ZNF33B (zinc finger protein 33B)
- ITGA2B (integrin subunit alpha 2b)
- KRT4 (keratin 4)
- ATP2B2 (ATPase plasma membrane Ca2+ transporting 2)
- P2RY13 (purinergic receptor P2Y13)
- TUBB3 (tubulin beta 3 class III)

Gene set: CPC006 RMUGS 6H-thalidomide-10.0
